Differentially Expressed Proteins In Muscles Of 10 Mon HD Q175 Vs Q20 Mice PXD010957
Homo sapiens, Enrichr library HDSigDB Human 2021

Set type: gene signatures collected for Huntington's disease research
Resource: https://www.hdinhd.org/

Genes (320):
ABCC9, ABLIM2, ACIN1, ACTN4, ADA, ADAM17, ADAMTS1, ALDH2, ALDH3A2, ALDOA, AMPD1, AMY1A, AMY1B, AMY1C, AMY2A, AMY2B, ANXA3, ANXA6, APOA4, APOH, AQP7, AQP7B, AQP7P3, ARFRP1, ARID4A,
ARMC6, ARPC1B, ASB12, ASB2, ATG4A, ATP2A1, ATP2A3, ATP2C1, ATP6V1D, AURKAIP1, B3GAT3, BCAR3, BMPER, BRAF, CALB1, CALD1, CALM1, CALM2, CALM3, CAMK2A, CAPN8, CAST, CAT, CAV2, CCDC102A,
CCDC62, CCN1, CD59, CDC37, CDV3, CEBPB, CELF2, CENPE, CGNL1, CHDH, CHIA, CISD1, CLEC16A, CLK3, COA4, COA5, COG1, COX11, CPB2, CRIP1, CTDNEP1, CTDSP1, CTNNA2, CTPS1, CUL3,
CUL4A, CYB5A, CYGB, CYTH3, DCN, DCPS, DCTN6, DDX24, DDX41, DDX5, DDX50, DGLUCY, DHCR7, DNAJA2, ECI2, ELOA, ELOB, ENDOG, EXD2, F12, FABP4, FAM13A, FAM185A, FASN, FASTKD2,
FBXO32, FBXO40, FCHSD1, FDPS, FEM1A, FGFBP1, FGFR1OP2, FHL3, FLOT1, G6PD, GALE, GHR, GIT1, GMPR2, GPCPD1, GPN1, GRID2, GTF3C1, GUCY1A1, GYG1, H1-2, H1-5, H2AC21, H2AC4, H2AC8,
H2AJ, HABP2, HACD2, HACL2, HDDC2, HDHD2, HEATR5A, HK2, HMGCS2, HRAS, HSD17B4, IGHV2-26, IGKV5-2, INPP5D, IQCB1, IQCJ-SCHIP1, ITFG2, ITM2C, KCTD15, KPTN, LANCL1, LDB3, LDHB, LGALS8, LMAN2L,
LMNB2, LRIG1, LRRC1, LY6E, LYPLA2, MAD1L1, MANBA, MAP2K1, MAP2K6, MAP4K2, MCM3AP, ME1, MED1, METAP1, METTL22, MFAP1, MINDY3, MKNK1, MMAB, MOSPD1, MOV10, MRPS12, MSH2, MT-CO2, MT1X,
MT2A, MTG2, MTRFR, MYL7, MYLK2, NAA10, NAA16, NACC2, NAGK, NCBP2, NCBP2L, NKAP, NOB1, NOVA2, NRCAM, NRIP1, NSMCE4A, NUP153, NUP160, NUP50, OLFML3, PAIP2B, PAK1IP1, PAK2, PARL,
PARP12, PDLIM3, PET100, PFKM, PGM2, PHKA1, PHKB, PHOSPHO2, PJA2, PLA2G7, PLSCR1, PNKD, POLR2D, PON1, PPP1R3C, PPP1R3D, PPP2R5A, PPWD1, PRKAB2, PRP4K, PRRC2C, PSMC3, PTPN6, PYGO2, R3HCC1,
RAD23B, RBKS, RBM28, RCN2, RGS10, RHBDF2, RILPL1, RIOK3, RNASE2, RNASE3, RNASEL, RNF34, RPAP3, RPL13, RTCA, RTF1, SAR1B, SASS6, SCHIP1, SEC14L5, SEL1L, SEMA3C, SERPINB1, SERPIND1, SETD6,
SIL1, SIN3A, SIRT4, SIX1, SLC16A10, SLC16A3, SLC25A32, SMAD3, SMARCD1, SMG7, SMIM13, SMOC2, SMOX, SMTNL2, SMYD1, SNX2, SNX6, SPCS3, SPRYD3, SPTAN1, SPTB, STARD10, STARD7, SYK, SYNGR1,
SYNM, TBK1, TCERG1, TCF25, TGFB2, THBS2, THEM4, TKT, TMEM182, TMEM205, TMEM222, TMEM9B, TNNC2, TPPP3, TRAPPC4, TRDN, TSPAN15, TTC28, TTC38, TTN, TUBG1, TUBGCP2, TYW5, UBE2B, UBE3B,
UBL3, UBTF, UCHL5, UGP2, UPF3B, VILL, VLDLR, VRK2, WDR18, WDTC1, WLS, XPNPEP1, XRCC5, YARS1, YWHAG, ZC3H18, ZC3H7A, ZFAND5, ZFP69, ZMAT2
